Organism: Homo sapiens
Source: Enrichr library Sciplex Drug Perturbation Signatures 2025
Set type: genes differentially expressed after treatment with a drug or compound
Resource: https://jaspar.elixir.no/

Up-regulated or higher (500):
AAK1, AARS1, ABHD2, ABR, ABTB3, ACACA, ACACB, ACIN1, ACLY, ACTR2, ADAM10, ADAM15, AFAP1, AFG2A, AGO2, AGR2, AGTPBP1, AHNAK2, AKR1B10, AKR1C2, ALDH3A1, ALDH7A1, ANKMY2, ANKRD11, ANO10,
ANP32A, ANXA1, ANXA11, ANXA2, AOPEP, AP2B1, AQR, ARF3, ARHGAP10, ARHGAP12, ARHGAP21, ARIH2, ARSL, ASAP1, ASF1B, ASH2L, ASPH, ATAD2, ATAD2B, ATG10, ATL3, ATP11C, ATP5F1C, ATP6V1A, ATXN7L1,
BAZ1A, BAZ1B, BBX, BCAP29, BCAS3, BLMH, BRCA1, BRI3BP, BRIP1, BSG, BUD23, C1QBP, CA12, CACNA2D1, CALM2, CALR, CAMKMT, CANX, CBX5, CCDC138, CCDC14, CCDC142, CCDC85C, CCP110, CDC5L,
CDK17, CDK6, CEACAM6, CELF1, CENPK, CENPP, CFDP1, CGGBP1, CLIC1, CLIP2, CLNS1A, CLOCK, CLTC, CMIP, COL5A2, COMMD1, CORO2A, CPEB4, CPLX2, CPSF2, CSDE1, CSGALNACT1, CSNK1A1, CTBP2, CTNNA3,
CTSS, CUEDC1, CUX1, CYB5D2, CYBA, CYTH1, DCBLD2, DDAH1, DDX24, DENND6A, DGKD, DHRS3, DHX9, DLG1, DLG5, DLGAP4, DNA2, DNAJA1, DNM1, DNM1L, DNMT1, DST, DTL, DYNC1H1, EARS2,
ECHDC2, ECHS1, EEF2, EGLN1, EIF3H, EIF3K, EIF4G3, EIF5B, ELF4, ELP4, ENO1, EP400, EPRS1, EPS15, EVA1C, EXOC4, EXT2, FAM13B, FAM168B, FAM193A, FANCL, FANCM, FASN, FBXL17, FBXO17,
FBXO34, FBXW2, FBXW5, FBXW7, FCHSD2, FGF13, FLNA, FMNL2, FOXJ3, FRAS1, FTH1, FTL, FYCO1, G3BP1, GALNT10, GAPDH, GAPVD1, GCLC, GCLM, GFOD2, GLI2, GLYR1, GMCL1, GMDS, GNB1,
GNG12, GNPDA1, GNS, GOLGA3, GOSR2, GPAA1, GPATCH2, GPATCH8, GRB2, GTF2I, H2AZ2, HACD3, HCFC1, HDAC4, HEATR1, HELLS, HERC4, HINT1, HIPK2, HMGCR, HMGCS1, HNF1B, HOOK3, HSP90AA1, HSPA5,
HSPB1, IDS, IGF1R, IGF2BP1, IKBIP, IMMP2L, INO80D, INTS1, INTS4, IPO7, IQCK, IQSEC2, ITPK1, JKAMP, JMJD6, KANSL1, KAT6A, KATNBL1, KDELR1, KDM4C, KIF14, KPNA1, KPNA4, KPNB1, KRCC1,
KRT18, KRT7, KRT8, KRT81, LAMB1, LAMTOR4, LANCL1, LGR4, LIN52, LLGL2, LMAN2, LMBR1, LMNB1, LRIG1, LRP10, LRP8, LUZP1, LYRM7, MAML3, MAN2C1, MANBA, MAP2K2, MAP3K4, MAP4, MAP7,
MAPK1, MARCHF6, MARCKS, MATN2, MAVS, MBTD1, MDN1, MEGF9, MEIS2, MELTF, METTL15, MIB1, MKI67, MLLT10, MMP7, MRPL30, MTPAP, MYBL2, MYL12A, MYO1E, MZT2A, NAA15, NAP1L4, NARS2, NAT8,
NAXE, NCAPG2, NEBL, NFAT5, NIPBL, NKTR, NOLC1, NOP58, NPAT, NQO1, NR2C2, NR2F2, NRCAM, NSMCE1, NUDC, NUMA1, NUP214, NUP62, NUSAP1, OCIAD1, OGDH, OSBPL10, OXA1L, P4HB, PABPC1,
PANK2, PARD3B, PARN, PBX3, PCDH9, PCLAF, PCLO, PCM1, PDIA6, PDLIM5, PDSS2, PFKP, PGRMC2, PHC3, PHF14, PHF3, PHYKPL, PIBF1, PITPNC1, PJA2, PKM, PLA2G4A, PLCE1, PLD2, PLPP1,
POFUT3, POLE, POTEF, PPA2, PPFIA1, PPHLN1, PPM1D, PPP1CA, PPP2R5C, PRCP, PRELID2, PRKCI, PRP4K, PRRC2B, PRRC2C, PRTFDC1, PSMA1, PSMA7, PSMC4, PSMC5, PSMD8, PSMF1, PTBP3, PTGES2, PTGES3,
PTGR1, PTPRA, PTPRM, PTPRU, PUS7, RAB10, RAB11FIP2, RABEP1, RAD21, RAD51B, RBM25, RCC1L, RFWD3, RHOBTB1, RHOC, RNASE3, RNF43, RNF7, RNGTT, RPL18, RPL19, RPL27, RPL27A, RPL37, RPL37A,
RPLP1, RPLP2, RPS12, RPS19, RPS23, RPS29, RRBP1, RRM1, RRP7A, RTN3, RTTN, RUFY2, S100A10, S100A4, SANBR, SCD, SCFD1, SCN8A, SDCCAG8, SEC11A, SERPINA2, SET, SETX, SFSWAP, SFT2D2,
SFXN1, SGO1, SH2D4A, SIAH1, SIPA1L3, SKA2, SKIC3, SLC12A2, SLC2A13, SLC35E3, SLC39A11, SLC3A2, SLK, SMG1, SMG5, SMURF1, SND1, SOCS4, SPATS2L, SPC24, SPTAN1, SRBD1, SREBF1, SRPK1, SRSF10,
SRSF4, SSH2, SYNE2, SYT1, TBC1D5, TCERG1, TCF25, TCOF1, TERF2, TGOLN2, THOC7, TIMELESS, TIMM50, TLK1, TLN1, TMCC1, TMCO1, TMEM106B, TMEM117, TMEM131, TMEM184B, TMEM260, TMEM87B, TMSB10, TMSB4X,
TNKS2, TNPO1, TNPO3, TNRC6C, TOMM70, TOP2B, TP53, TPI1, TPM2, TPM3, TRAM1, TRAP1, TRAPPC9, TSLIG1, TSPAN3, TUBA1B, TUBB, TXNL1, TYW1, U2SURP, UBB, UBL4A, UBR5, UIMC1, VASP,
VIM, VPS28, VPS45, VPS72, VPS8, VTI1A, WASHC4, WWOX, WWP1, XPO1, XRCC5, XRN1, YBX3, YWHAB, ZFP14, ZNF277, ZNF281, ZNF623, ZNF627, ZNF680, ZNF706, ZNF710, ZNF714, ZNF827, ZNRF3

Down-regulated or lower (497):
AKT3, SMAD3, IRS2, RNF19A, UROS, FPGS, APBB2, ERRFI1, LRIF1, PROC, PCBP2, SLC2A3, NTN4, KDM6A, CHD3, IL6R, PPARG, FAM168A, CMTM8, RTN4, CDC42BPA, MLLT3, SREBF2, RBM19, RPS14,
MDM2, MACROD2, KLF5, ZDHHC20, NRIP1, RNF115, ZBTB20, SLC30A9, PRPF40A, APP, DUSP16, PDE7B, SPG11, EXOC6B, YME1L1, NCOR1, MYO5C, RABGAP1L, KHDC4, FLOT2, PLOD2, FRS2, CNTNAP3, XPO7, APPL2,
RHPN2, TLN2, YWHAQ, RTN4RL2, SBF2, UTRN, KDELR2, TTC28, ARFGEF2, TASP1, JUP, NLK, PNN, CCNY, FNDC3B, KDM3B, ECE1, DNAAF5, ZMYND8, SMIM14, AKR1B1, THSD7A, GRAMD1A, FUBP1, CENPF,
GABRB3, PHACTR2, FOXK2, KRIT1, WDR43, IFT74, ZSWIM6, RPL13A, ARIH1, GGA2, CCND3, TANK, PTK2, PDZD8, EMC7, PIK3C2A, BORCS5, RLF, ARNT2, SLC7A6, CLIP4, DOCK5, GSK3B, DNAJC7, GRAMD1B,
METTL16, WASL, SH3RF1, ITGA2, HNRNPDL, METAP2, SENP6, SEPTIN6, LPAR1, RBM6, RC3H1, TTC3, SINHCAF, CNTNAP3B, AK1, TACC1, MORF4L2, SLC23A1, RIN2, CERT1, AKAP9, PITRM1, CNOT12, USO1, TAX1BP1,
RASA2, OSMR, NPAS2, NRP1, KMT5B, ANKIB1, OGA, PRPF3, TSC22D1, AGFG1, SH3PXD2A, CHD1L, SH3KBP1, PCED1B, SNRNP200, ZNF652, UBE2O, CUL3, NRG1, PPP1R12B, NCKAP1, PLEKHH2, KIF16B, IFT81, CASK,
CYP24A1, SERINC5, SLC22A3, SQSTM1, MED13, MYO1D, FAM135A, SGMS1, LIN9, YARS1, EIF4B, ARHGAP32, UBASH3B, E2F3, COX8A, PDE8A, PRTG, TRPC1, ANKRD27, TRIO, ABTB2, ATP2B1, RAB1A, BLTP1, RIC1,
ACSL3, RBFOX2, HADHB, BMPR2, HKDC1, PLCL2, WDR33, DSCAML1, ETNK1, RBPMS, RPS2, TBC1D8, CLU, CHPT1, SYNJ2, MON2, TTC19, CDK13, CNOT4, UBTF, PM20D1, PATJ, CALD1, BIRC6, MAP4K3,
ZFAND3, SETD3, BMERB1, PPP3CC, ASPHD1, BMPR1A, FGD6, SF3B2, PTPRK, USP34, CSTPP1, PLEC, EZR, TNFRSF10B, SLC25A16, MICAL3, ABCC4, SETD5, TNRC6B, ANKMY1, TEAD1, BAIAP2L1, TRPM7, AVEN, MUC13,
KCNQ5, LIMCH1, USP40, INVS, IGSF11, RPS24, HIP1, LRMDA, NSD3, FER, IL1R1, TAOK3, ARL15, TTLL10, CTNNB1, AKAP10, MED13L, MYOF, NR3C1, WWTR1, VTA1, ARB2A, RRAS2, BRD4, PSD3,
MTHFD1L, RAP1GAP2, ANKRD17, GPRC5A, LPGAT1, ATOSA, CACNG8, KIAA0232, AVL9, UNC5D, COP1, ZNF207, TANC2, PACS1, TMEM41A, CTNNA1, ARHGAP5, COMT, CARS1, PCDHB16, SMU1, ARHGEF28, KCNT2, NCOA6, LCLAT1,
NSMCE2, CSNK2A2, MIS18BP1, CAMK2D, EIF3B, SH3BP4, ZNF644, ITFG1, GSAP, DAPK1, RPLP0, UGDH, EXOC7, CPNE4, YWHAE, VPS41, RPL15, RPH3AL, WWC1, SLC12A6, CHST11, CHCHD3, NBEA, LOC112694756, SMC5,
TMC5, ARHGAP35, GCC2, LPP, LDLR, QSER1, ATP1B1, RNPS1, THAP4, UBXN4, RGS17, ADAM17, ERH, COPS3, JMJD1C, BICD1, RACK1, WDR70, EPHX1, BBS4, GPCPD1, UACA, TACC2, CNTN1, ATXN2,
GNL3L, SPIDR, ZCCHC7, COX7A2, RBM39, ERCC1, EFNA5, FLNB, ABCC3, HECTD1, EIF3A, CRADD, MIDN, CNNM1, UBE2K, TAF15, ALDH1A1, SRGAP1, MYCBP2, MAP4K4, SLC35B4, GRID1, KAT6B, OSBPL8, PTPRJ,
STAT3, TECPR2, UTP20, PKD1L2, TSPAN14, CATSPERB, LRBA, CP, MAP3K14, SNX14, KIF4A, HLCS, WIPF2, FGFR1, CACNA1D, PRPF8, FBXL2, NECTIN2, DCTN2, PPP1R13B, DIP2B, RAB7A, MPZ, RHOF, EDF1,
UNC13B, NCOA2, EHBP1, ZNF638, MOSMO, SETD2, RBM47, NFIB, XIAP, FGL1, VMP1, AXL, UBR1, NOL10, LITAF, ATE1, SCN9A, MKLN1, SLC9A7, B4GALT1, HECTD4, LSM14A, APMAP, EEA1, EEF1D,
MBNL1, EIF2S3, TMOD3, RPS6KA3, QRICH1, LTBR, SAMD8, CEP55, BABAM2, ZFYVE16, SSR3, SEMA3C, BCL2L13, RAPGEF1, RPL30, SLC25A43, ANKRD30A, HDLBP, THSD4, ASH1L, BCLAF1, P4HA1, MZF1, RAB6A, ITGAV,
RBM23, NF1, NCOA3, AKAP13, PHGDH, UBE3C, MAP3K2, POC1B, HECW2, IGF2BP3, ARHGAP26, ARID2, RBFOX3, SNRPD2, RC3H2, EXOC6, DSCAM, FRMD3, PTBP1, LGSN, PDE4D, CYRIB, HIF1A, FN1, ZNF121,
RSPO3, THRAP3, NUDCD3, ERC2, UBE2H, USP15, DDX6, PLEKHA5, UBR4, OLA1, MORF4L1, RHOT1, PTPN12, PGRMC1, HM13, NUTF2, ITGA3, S100A6, CDC42BPB, MRPS35, NPLOC4, PUM1, FHIT, CNKSR3, PIGL,
SCAMP1, SCAMP3, PDCD11, TM4SF1, TPX2, TLE1, TNS4, TXNRD1, SLA2, CRLF3, SERBP1, UBAP2, KYNU, LEO1, G3BP2, PTP4A1, SMAD2, SH3PXD2B, RAD23B, SIAH2, ABCC2, BICRAL

Gene list: A549 PFI-1 10NM 24H
